Organism: Homo sapiens
Source: Harmonizome dataset NIBR DRUG-seq U2OS MoA Box Gene Expression Profiles
Set type: drug perturbation
Association: gene-drug perturbation associations by differential expression of gene following drug perturbation
Measurement: gene expression by RNA-seq

Increased expression (18):
- KISS1 (KiSS-1 metastasis suppressor)
- ATP6V0B (ATPase H+ transporting V0 subunit b)
- TIMP1 (TIMP metallopeptidase inhibitor 1)
- HDAC5 (histone deacetylase 5)
- ARPC1B (actin related protein 2/3 complex subunit 1B)
- ZNF852 (zinc finger protein 852)
- RPL18A (ribosomal protein L18a)
- KRT18 (keratin 18)
- TGM2 (transglutaminase 2)
- TSTD1 (thiosulfate sulfurtransferase like domain containing 1)
- MYL2 (myosin light chain 2)
- NPC2 (NPC intracellular cholesterol transporter 2)
- RPS5 (ribosomal protein S5)
- CD63 (CD63 molecule)
- ITGB5 (integrin subunit beta 5)
- CRYAB (crystallin alpha B)
- SSR4 (signal sequence receptor subunit 4)
- RPL31 (ribosomal protein L31)

Decreased expression (16):
TPM1, TMSB4X, ATG10, KRT75, SLC25A21, S100A10, SNAPC1, MTHFD2, CALB2, CCND2, APOLD1, IWS1, GNB1, GTF2A2, UQCRFS1, HNRNPDL

Set: BA-02-RI19_10uM
Dose=10uM, Sitagliptin, DP-IV) Inhibitors;DPP-IV;Dipeptidyl Peptidase IV (CD26 targeting DPP4 (Novartis, 4369359)
Link: https://pubchem.ncbi.nlm.nih.gov/compound/4369359
